Organism: Homo sapiens
Source: Harmonizome dataset NIBR DRUG-seq U2OS MoA Box Gene Expression Profiles
Set type: drug perturbation
Association: gene-drug perturbation associations by differential expression of gene following drug perturbation
Measurement: gene expression by RNA-seq

Increased expression (32):
- LGALS3BP (galectin 3 binding protein)
- LGALS1 (galectin 1)
- COX8A (cytochrome c oxidase subunit 8A)
- BLVRB (biliverdin reductase B)
- RPL18 (ribosomal protein L18)
- NDUFB10 (NADH:ubiquinone oxidoreductase subunit B10)
- LMNA (lamin A/C)
- S100A9 (S100 calcium binding protein A9)
- TIMP1 (TIMP metallopeptidase inhibitor 1)
- RPS15A (ribosomal protein S15a)
- RPS15 (ribosomal protein S15)
- SSR4 (signal sequence receptor subunit 4)
- CALU (calumenin)
- ECI1 (enoyl-CoA delta isomerase 1)
- NDUFA11 (NADH:ubiquinone oxidoreductase subunit A11)
- KRT17 (keratin 17)
- POLR2L (RNA polymerase II, I and III subunit L)
- RPS5 (ribosomal protein S5)
- NDUFA3 (NADH:ubiquinone oxidoreductase subunit A3)
- ELOB (elongin B)
- SCO2 (synthesis of cytochrome C oxidase 2)
- NDUFS7 (NADH:ubiquinone oxidoreductase core subunit S7)
- SNRPD2 (small nuclear ribonucleoprotein D2 polypeptide)
- FAU (FAU ubiquitin like and ribosomal protein S30 fusion)
- S100A6 (S100 calcium binding protein A6)
- PHPT1 (phosphohistidine phosphatase 1)
- MZT2A (mitotic spindle organizing protein 2A)
- ROMO1 (reactive oxygen species modulator 1)
- PAFAH1B3 (platelet activating factor acetylhydrolase 1b catalytic subunit 3)
- RPL28 (ribosomal protein L28)
- CDC20 (cell division cycle 20)
- TBCB (tubulin folding cofactor B)

Decreased expression (49):
- TFG (trafficking from ER to golgi regulator)
- C12orf75 (chromosome 12 open reading frame 75)
- RBM3 (RNA binding motif protein 3)
- TSKU (tsukushi, small leucine rich proteoglycan)
- DHRS2 (dehydrogenase/reductase 2)
- ACTG1 (actin gamma 1)
- PGM1 (phosphoglucomutase 1)
- SPAG5 (sperm associated antigen 5)
- USP20 (ubiquitin specific peptidase 20)
- CCNA2 (cyclin A2)
- XPO6 (exportin 6)
- TPM1 (tropomyosin 1)
- MRM2 (mitochondrial rRNA methyltransferase 2)
- ESPL1 (extra spindle pole bodies like 1, separase)
- HNRNPD (heterogeneous nuclear ribonucleoprotein D)
- TELO2 (telomere maintenance 2)
- TPT1 (tumor protein, translationally-controlled 1)
- GDF15 (growth differentiation factor 15)
- DNAJC5 (DnaJ heat shock protein family (Hsp40) member C5)
- SRSF2 (serine and arginine rich splicing factor 2)
- LAYN (layilin)
- LIN9 (lin-9 DREAM MuvB core complex component)
- LRP12 (LDL receptor related protein 12)
- LAP3 (leucine aminopeptidase 3)
- SART3 (spliceosome associated factor 3, U4/U6 recycling protein)
- SH3BGRL3 (SH3 domain binding glutamate rich protein like 3)
- MAPRE2 (microtubule associated protein RP/EB family member 2)
- TBC1D20 (TBC1 domain family member 20)
- ANXA1 (annexin A1)
- LGMN (legumain)
- C1QBP (complement C1q binding protein)
- HNRNPAB (heterogeneous nuclear ribonucleoprotein A/B)
- AGBL5 (AGBL carboxypeptidase 5)
- RPS27L (ribosomal protein S27 like)
- BCL11B (BCL11 transcription factor B)
- ID1 (inhibitor of DNA binding 1)
- GPAT4 (glycerol-3-phosphate acyltransferase 4)
- ING1 (inhibitor of growth family member 1)
- DCAF4 (DDB1 and CUL4 associated factor 4)
- MAPK6 (mitogen-activated protein kinase 6)
- S100A10 (S100 calcium binding protein A10)
- VMA22 (vacuolar ATPase assembly factor VMA22)
- FBXO7 (F-box protein 7)
- ABL1 (ABL proto-oncogene 1, non-receptor tyrosine kinase)
- TRIM37 (tripartite motif containing 37)
- CERS6 (ceramide synthase 6)
- MED27 (mediator complex subunit 27)
- STX18 (syntaxin 18)
- PRAME (PRAME nuclear receptor transcriptional regulator)

Set: BE-66-UB12_0.1uM
Dose=0.1uM (Novartis)
